Brequinar
Homo sapiens, Harmonizome dataset DeepCoverMOA Drug Mechanisms of Action

Link: https://pubchem.ncbi.nlm.nih.gov/compound/57030
Set type: drug perturbation
Association: gene-small molecule associations by differential expression of gene following small molecule perturbation
Measurement: protein expression by mass spectrometry

High expression (98):
- TP53I3 (tumor protein p53 inducible protein 3)
- TP53 (tumor protein p53)
- NR4A2 (nuclear receptor subfamily 4 group A member 2)
- LAMA3 (laminin subunit alpha 3)
- CDKN1A (cyclin dependent kinase inhibitor 1A)
- SMTN (smoothelin)
- EPN3 (epsin 3)
- GALNT5 (polypeptide N-acetylgalactosaminyltransferase 5)
- E2F7 (E2F transcription factor 7)
- MDM2 (MDM2 proto-oncogene)
- TNFRSF10B (TNF receptor superfamily member 10b)
- SERPINB5 (serpin family B member 5)
- POLH (DNA polymerase eta)
- FDXR (ferredoxin reductase)
- FAS (Fas cell surface death receptor)
- ARG2 (arginase 2)
- CCND3 (cyclin D3)
- PPM1D (protein phosphatase, Mg2+/Mn2+ dependent 1D)
- IKBIP (IKBKB interacting protein)
- RINL (Ras and Rab interactor like)
- YPEL5 (yippee like 5)
- SLC12A4 (solute carrier family 12 member 4)
- DGKA (diacylglycerol kinase alpha)
- RAET1G (retinoic acid early transcript 1G)
- CCNE1 (cyclin E1)
- ABCA3 (ATP binding cassette subfamily A member 3)
- LAMB2 (laminin subunit beta 2)
- ABCB6 (ATP binding cassette subfamily B member 6 (LAN blood group))
- NEU1 (neuraminidase 1)
- B3GNT3 (UDP-GlcNAc:betaGal beta-1,3-N-acetylglucosaminyltransferase 3)
- CYP1A1 (cytochrome P450 family 1 subfamily A member 1)
- CPA4 (carboxypeptidase A4)
- FBXL8 (F-box and leucine rich repeat protein 8)
- SYTL1 (synaptotagmin like 1)
- SULF2 (sulfatase 2)
- COQ8A (coenzyme Q8A)
- ZNF503 (zinc finger protein 503)
- DNAJB5 (DnaJ heat shock protein family (Hsp40) member B5)
- THAP9 (THAP domain containing 9)
- ZMAT3 (zinc finger matrin-type 3)
- SYBU (syntabulin)
- DDB2 (damage specific DNA binding protein 2)
- SLC5A3 (solute carrier family 5 member 3)
- FGFBP1 (fibroblast growth factor binding protein 1)
- MORC4 (MORC family CW-type zinc finger 4)
- TFAP2C (transcription factor AP-2 gamma)
- PLIN2 (perilipin 2)
- CCN1 (cellular communication network factor 1)
- TAP1 (transporter 1, ATP binding cassette subfamily B member)
- JUN (Jun proto-oncogene, AP-1 transcription factor subunit)
- NR1D2 (nuclear receptor subfamily 1 group D member 2)
- SFN (stratifin)
- RRN3 (RNA polymerase I transcription factor RRN3)
- ABCC5 (ATP binding cassette subfamily C member 5)
- MAFF (MAF bZIP transcription factor F)
- MYH2 (myosin heavy chain 2)
- SKP2 (S-phase kinase associated protein 2)
- TNKS2 (tankyrase 2)
- TEP1 (telomerase associated protein 1)
- EPS8L2 (EPS8 signaling adaptor L2)
- TIGAR (TP53 induced glycolysis regulatory phosphatase)
- PDLIM3 (PDZ and LIM domain 3)
- OASL (2'-5'-oligoadenylate synthetase like)
- CRYBG2 (crystallin beta-gamma domain containing 2)
- PSMB9 (proteasome 20S subunit beta 9)
- CEP68 (centrosomal protein 68)
- CHST3 (carbohydrate sulfotransferase 3)
- TUBA4A (tubulin alpha 4a)
- ICAM5 (intercellular adhesion molecule 5)
- PSTPIP2 (proline-serine-threonine phosphatase interacting protein 2)
- PPP1R3D (protein phosphatase 1 regulatory subunit 3D)
- RBMXL1 (RBMX like 1)
- PCMTD2 (protein-L-isoaspartate (D-aspartate) O-methyltransferase domain containing 2)
- RRM2B (ribonucleotide reductase regulatory TP53 inducible subunit M2B)
- SPIN2B (spindlin family member 2B)
- PML (PML nuclear body scaffold)
- BAX (BCL2 associated X, apoptosis regulator)
- NDOR1 (NADPH dependent diflavin oxidoreductase 1)
- TST (thiosulfate sulfurtransferase)
- ADGRG1 (adhesion G protein-coupled receptor G1)
- ZNF451 (zinc finger protein 451)
- GLUL (glutamate-ammonia ligase)
- FOSL2 (FOS like 2, AP-1 transcription factor subunit)
- ZBED2 (zinc finger BED-type containing 2)
- TK1 (thymidine kinase 1)
- CSRP2 (cysteine and glycine rich protein 2)
- NOTCH3 (notch receptor 3)
- CIC (capicua transcriptional repressor)
- RETSAT (retinol saturase)
- TREX1 (three prime repair exonuclease 1)
- NRBP2 (nuclear receptor binding protein 2)
- CDCA5 (cell division cycle associated 5)
- GCH1 (GTP cyclohydrolase 1)
- TROAP (trophinin associated protein)
- FITM2 (fat storage inducing transmembrane protein 2)
- SDC4 (syndecan 4)
- GGT1 (gamma-glutamyltransferase 1)
- SHFL (shiftless antiviral inhibitor of ribosomal frameshifting)

Low expression (99):
UTP11, CDCA4, FAM20C, NSA2, WDR46, SLX9, ODC1, RSL1D1, TPGS1, TIGD5, UTP14A, ZCCHC9, SURF6, RPL7L1, RRP36, NOP53, ZC3H3, CELSR3, RNF146, CCDC59, CDT1, UTP6, DDX56, RPF1, DCAF13,
PDCD11, UTP14C, CDK14, ZNF696, C6orf62, CDC6, ZNF770, RIOK2, CCDC137, ZFHX4, DDX52, ING2, KLHL21, PNO1, GNL3, SAPCD2, RFX3, NECTIN3, FCF1, AZIN1, UTP18, RIOK3, NOL7, FSAF1, SLC19A1,
ID1, CEP57, ITPRIPL2, KMT5A, AEN, DUSP6, BYSL, RRP7A, EBNA1BP2, PUM3, CCDC170, APBB2, AKIRIN2, DDX24, PTPRK, VWA1, RPUSD1, UTP20, LIAS, LTV1, HS6ST2, KCNK5, TCF12, RASSF1, RPS19BP1,
LRP11, SCD, NIFK, SIK2, DDX27, RBM34, SYT1, IFRD1, H1-2, GNL2, E2F2, BRIX1, FAM117B, RRP12, RHOBTB3, ANKEF1, EREG, NDFIP1, DNTTIP2, ZNF385B, AMD1, EGR1, ANAPC16, ISG20L2
